Gene set: DRD4
Species: Homo sapiens
Database: Harmonizome dataset CM4AI KOLF21J CRISPRi Gene Perturbation Atlas
Description: dopamine receptor D4. This gene encodes the D4 subtype of the dopamine receptor. The D4 subtype is a G-protein coupled receptor which inhibits adenylyl cyclase. It is a target for drugs which treat schizophrenia and Parkinson disease. Mutations in this gene have been associated with various behavioral phenotypes, including autonomic nervous system dysfunction, attention deficit/hyperactivity disorder, and the personality trait of novelty seeking. This gene contains a polymorphic number (2-10 copies) of tandem 48 nt repeats; the sequence shown contains four repeats. [provided by RefSeq, Jul 2008] (NCBI Entrez Gene Database, 1815)
Set type: gene perturbation
Association: gene-gene perturbation associations by differential expression of gene A following perturbation of gene B
Measurement: gene expression by RNA-seq

Increased expression (211):
GRAP2 NISCH SOWAHB DLL4 OR5V1 SPINK13 EPM2A HEPHL1 TBATA HCRTR2 DSG4 DNASE1L2 HGD GRXCR2 TM4SF20 MYBPC3 UMOD OR10A3 CXorf65 OR2G6 IL2RG NEUROD4 FOXG1 CEACAM21 DNAH8
MMEL1 OR10G3 TGM3 LYZL1 OR6B1 PITX2 DIO3 CAPS JCHAIN SP6 PMCH HRG RHOJ ABRA TXNDC8 ALOX15 SLC6A1 MYEOV TSPAN8 ARMCX5-GPRASP2 NDP ASIC3 GDF9 GPR85 FRK
ASB5 ZNF729 FAM240A CD8B2 SMIM45 H4C14 GBP3 ADGRG7 RHCG PROX2 OR2D3 C7orf57 TAS2R39 FAM3D SIX3 SIX6 TMEM212 ELF5 SRMS ASB15 LOC124905976 PTPRB TBX5 SLAMF6 BHLHA9
TLR7 OR2AT4 TMEM235 CATSPER3 IL31RA DRC11L PCDHGA2 KLK11 TEX12 MESP1 EHF C7orf33 CST7 GFRAL RGSL1 EDN1 FCRL2 BRDT AGAP2 NFKBIZ PATE4 CYP26B1 ERCC8 TAF7L SLC6A12
URAD SERINC4 CALHM1 CCDC185 ITM2B SOD2 QNG1 AQP7 BTNL3 MS4A1 DNAJB13 MYF6 LGALS12 MYADML2 C5AR2 KCNA2 FITM1 NPAS4 FKBP1C GOLGA8K GOLGA8N OR14A16 GCM2 GOLGA8T NAT16
ITGAM DBX2 PTCRA NCR3 TCAP ANKRD62 KANK4 NPPA MBOAT4 GCGR CYP2D6 CYSRT1 CHRNB1 RNF103 EEF1E1 FAM120B ORC6 NSD1 TFCP2L1 UCP2 BAX SLC31A2 SNRPG FDXR DTX4
NDN CTBP2 SNTA1 NFATC3 PTPN9 UBE2O TMEM179 PLCXD3 PLEKHG5 ANKRD33 DCLK2 CLDN3 CFAP74 RAD51D KDM2A RAMP2 PCDH1 TDRKH METTL14 GATB SLFN12 TUBB4B RASSF4 ANKRD10 ENGASE
ERBB4 FOXRED2 CAVIN4 SUN2 GPATCH1 DMKN HMGN4 SLC7A7 ZNF350 CARM1 TMEM43 NOP14 CMAS ACTL6A DYNLL1 NFATC4 PMAIP1 POLR1G MECOM XRCC6 TMEM134 ARAP1 PBK MOGAT1 ANAPC2
SLC5A12 TDRD7 MAP3K15 RSRC1 SNRNP48 NAPRT GABRP FIGN MBD5 MIB2 GTF2A2

Decreased expression (109):
ACAT1, SNAI2, WNK2, KPNA7, PON1, ALAS2, MYBPHL, ABCG1, GOLPH3L, CD96, LIPT2-AS1, RASGRF1, KLHL35, DHODH, CD86, B3GNT3, SPHK2, GAD1, PRSS27, NAA11, DLX4, LOXL4, LCN15, OR14A2, GMFG,
RAPSN, ACAN, SLC6A17, TBX22, TREH, MYZAP, ADGRD1, SOSTDC1, TMEM131L, CFAP157, SLC25A2, CASQ1, CNR2, TTC22, NTN5, ZNF441, HLA-DOB, OR8D4, CYP3A7, CBX8, SRD5A2, SVOP, HTR3E, UTS2R, SLC39A9,
C13orf42, CCDC43, H3C4, SLC10A1, HLA-A, SERPINI2, OR2A42, MCAM, SPATA16, EXOC6, PAPSS2, ZNF442, HK1, NEBL, SUSD5, ADGRG2, CNTN5, SGTB, ASB16, PKLR, MBOAT7, HDAC7, SPRY4, CACNA1I, GCC1,
SUSD2, RASSF6, RAB36, TMEM236, EFCAB6, ZNF444, PRAF2, SORBS3, TLL1, CCSAP, RHBDD3, TAX1BP1, MOB2, JUP, STAG2, KCNN3, TRIM2, KCNK12, ZNF791, SLC4A3, APOBEC3G, NAV2, FGF13, SLC52A3, SLCO1A2,
RIPOR3, PDGFC, ANKS1A, UIMC1, LPP, ARHGEF40, VAV2, MCM3AP, GRIK2
